Set: RSV_4Hour_19459069_GSE3397
Species: Homo sapiens
Database: Harmonizome dataset GEO Signatures of Differentially Expressed Genes for Viral Infections
Study: GSE3397
Link: http://www.ncbi.nlm.nih.gov/geo/query/acc.cgi?acc=GSE3397
Set type: virus perturbation
Association: gene-virus associations by differential expression of gene following viral infection
Measurement: gene expression by microarray

Increased expression (300):
GPX1, CCND3, ATP5F1B, PARK7, FBXW5, TMEM230, RETREG2, FAM20B, DRG2, SPAG7, TALDO1, EIF3D, TMEM60, IL5RA, HPCAL1, PCMT1, EIF2AK1, VARS2, RAB1B, PDZD11, DDB2, NEDD8, B2M, SELENOW, STAU1,
KPNA6, MPST, ARF5, NEK9, CYB5R3, ATXN10, HMGN1, SUMF2, SDF4, MGMT, KRT19, EMC3, UQCRFS1, SRI, RABGGTA, EIF3I, RPL4, SCAP, PFN2, DPY30, COX8A, ZDHHC8, LOC100288911, UQCRC1, BCAS4,
COX7C, ARPC2, RPS7, MECR, NAA20, CNOT6, DMWD, SDC1, PTPN6, SEC11A, LRRC1, ACTR10, BACE2, C1orf21, DEDD2, UQCRB, COX6B1, TMEM54, NOL3, COX5A, CYB561, RPS17, CUEDC2, UFSP2, RPL27,
GSS, MORF4L1, SLC2A5, DUS1L, TMEM192, MRPS26, ERP29, TINAGL1, MALSU1, GPHRA, EIF3E, SLC25A29, RPL22, PRKAG1, AP3S1, RPL36, MTCH1, SLC10A2, HAS1, UBE2B, HMGA1P4, AP3D1, RPS25, SNX12, CHTOP,
SLC25A1, AP1B1, POLR2G, WAC, NDUFA1, GORASP2, CUTA, SOD1, RPL35, CYP2S1, PAIP2, SSR4, SLC25A3, MGAT4B, SHISA5, DDB1, PPP2R5D, CHST6, S100PBP, HMGA2, TACC2, CYP3A5, RPL13, LDHB, GOT2,
TMEM50A, GDE1, IPO13, CNN2, RIN1, OST4, THUMPD2, COX6A1, GLT8D1, YY1, RPL8, MCCC1, KCNMB3, PRPF19, CETN2, AMN1, PRKAR1A, UQCRH, OXA1L, CDIPT, PRM2, EIF3H, YWHAE, PLS3, SLC25A6,
DYNC1I2, CD9, ACTMAP, EEF1B2, ANAPC16, HIGD2A, SNW1, CAP1, VIPAS39, MTCH2, TIMP1, SCRN1, NME2, CIBAR1-DT, VAMP3, TRIM25, SNAPC2, PRDX1, ZFYVE19, ALDOA, ZFP14, TAOK3, ZNF148, LSM12, ATP8B5P,
TAF8, RPS3A, HAGHL, CEP63, SRP14, KLHDC3, SCP2, GSTP1, PFDN5, UBAC1, RPL36A, CD63, STUB1, BTBD6, CD99, BTNL9, ITM2C, RPL29, NSMCE2, MICAL2, FAU, DIABLO, MELTF, PRDM15, FLOT2,
RPS26, SF3B5, RPS3, BACC1, SERPINB11, RPS5, MMADHC, SPINT2, CMC4, BCL2L2, NBL1, DSE, PRRC2B, SUPT3H, CSNK2B, PRDX5, GNG5, FRS3, SEC24B-AS1, PGAM1, GSK3B, CDK5, SLC2A11, ECH1, NUDT14,
DEF6, DDX41, STAT6, GINM1, PSMG2, NPC2, UIMC1, LINC00616, EEF2, KRT10-AS1, PABPC3, CNBP, CZIB, CAPNS1, RPL11, RPL39, SUMO3, MTO1, RFK, ARAP3, CBLC, THAP11, ARCN1, CIB1, BABAM2,
DERL3, COX7A2, SFTPB, RPS20, RPL24, SLC25A39, UXT, ELK1, MAN2B2, LYRM4, PKP2, ARMCX6, UBR4, SETDB1, SLC6A7, SNTB2, RPL19, LOC728743, ATP13A2, PPA1, TOR4A, VPS8, VCPIP1, GANAB, ATP6V1D,
TRAPPC8, CCNI, SEPTIN2, RNASEK, MIER2, TSPO, RPL6, LTA4H, BLOC1S2, MTX2, ZNF646, GHDC, PFKL, SLC38A7, MT-ND2, MRPL42, NDUFS2, MRFAP1, SQOR, PPIB, CHCHD2, UNC93B1, MT1X, RPL12, METTL9

Decreased expression (300):
HOOK3, ASH1L, LRRFIP1, RBAK, LEMD3, GRIN1, FBXO33, EEF1AKMT1, PPP2R5E, POFUT3, RMP64, VTI1B, CHPT1, AQR, MLX, UPB1, UCK1, ATP6V1C1, RO60, TBC1D25, KRT82, FAM209B, ASB3, ZYG11B, EIF3A,
SGMS1, CRIPT, FEM1A, TYW1, INTS15, RC3H2, LIFR, TATDN3, C2orf76, TBC1D4, SERPINI1, TCF12, DDX42, ABCA1, SUSD4, MTCL2, USP15, TAAR2, BTBD9, TMEM165, PCSK5, SAGE1, PRRG1, ADPGK, CHD8,
SLC13A3, INKA2, EP300, CGRRF1, RGPD5, OR1I1, INTS11, TIA1, MKLN1, MED17, IL6ST, MAP3K7, RWDD1, KDM3A, UBAP2, GMEB1, BTBD7, PCBP2, TSPAN12, MAP2K4, LCA5L, TMEM33, PCNX1, FBXW9, LDHAL6B,
NAB1, LOC100129380, TSLIG2, KLF1, GTF2A1, KDM4B, ZZZ3, MED1, DCTN6, ATP13A3, RALB, SNX14, JMJD6, RANBP2, DLST, SCAND1, ALG9, WSCD1, SLC71A3P, PLAA, XIAP, NBPF14, KPNA1, NRDC, CD300LB,
CPO, LOC100289058, NCOR1, ARHGAP35, ZNF510, SFT2D2, HSPA4, BRWD1, OR2S2, PTPN21, DCAF12, C9orf85, OTUD4, PRKAB1, RPRD1B, C2orf81, TRIM33, BIRC6, SIL1, RANBP9, UBR5, SEC22C, LUC7L3, FASTKD4, BTF3L4,
FAM234B, RPS27L, OPHN1, SLC27A4, CPN1, USP9X, GATM, SLC43A1, CCL22, TSNAX, DCAF7, MSX2, RFPL3, LOC100507468, SMAD5, RAVER2, HYCC1, HACD2, LINC02210, PTPRG, MOV10, BMPR2, CRLS1, ABCC9, SKIC3,
COX17, LRP5L, FUBP3, ATP2A2, BDP1, LOC440792, BAZ1A, IFFO1, MYO9B, SEC63, CPSF7, UHMK1, CAPN7, CAMK2G, ST8SIA2, HOXB13, SON, AKAP13, CGN, DSTN, ATM, OPALIN, DHDDS, PSORS1C2, KBTBD7,
LNPK, SLC30A1, TBXA2R, NEMF, CISD3, WWP1, KLHL9, DCUN1D1, GFM2, ZNF362, CHRNA2, SMS, PPP1R12B, CREB5, LAMA3, ERLIN2, APAF1, OSBPL3, DAZAP2, HYCC2, BPTF, SZT2, CNOT9, COX11, SLC35E3,
TNFRSF9, MDFIC, MAB21L3, HMGXB4, NEK3, DUSP3, LOC285178, PCM1, AKAP11, SGCB, RLN2, ADD3, EEF1G, ATP13A1, MAP9, TMCO1, AHCTF1, KXD1, SUCLG2, C1GALT1C1, GMFB, DND1, PFDN4, LOC202025, STMP1,
EXOC4, OR2H4P, CNOT1, CNOT7, ZFX, NUP205, CD84, PRMT2IP, SPTLC2, HS2ST1, POPDC3, IARS2, SENP2, RAB30, CDK12, SOAT2, ATXN2, HOXB5, CYP26B1, BTBD1, BCL2L13, PCK1, B3GNT5, HNF4A, TMEM68,
AGPS, MFSD8, ARVCF, PELI2, PCYOX1, HNRNPU, SPATA31D1, KHDC4, SRRT, DNAJB14, RPA2, NEK1, BPNT1, CDS2, INPP4B, PYM1, MED11, SOCS5, ZC3H11A, SPMAP2, USP30, RBM12B-AS1, SCML2, MIOS, ABCC10,
SMYD4, ZNF197, HNRNPUL2, GGA2, ZDHHC18, SPAG1, EIF3M, NAPSA, TESK1, HDAC8, STK4, GPATCH3, MAPRE1, STRADA, TNFRSF8, ATP11A, HNRNPH2, UBE2F, BRCC3, COXFA4, TMEM87B, ADAMTS14, LOC283045, MRPS18A, SEMA4A
